Organism: Homo sapiens
Source: Harmonizome dataset LINCS L1000 CMAP CRISPR Knockout Consensus Signatures
Set type: gene perturbation
Association: gene-gene associations by differential expression of gene A following perturbation of gene B
Measurement: gene expression by L1000 assay

Increased expression (250):
IFI27, ISG15, IFI44L, IFIT1, MX1, IFIT3, ASS1, IFI6, NPIPB3, ATF3, TNFSF10, COG7, MCL1, TRIM22, NFATC3, IL32, THBS2, CRYAB, LGALS3BP, XIC, ADO, EGR2, IFI44, MVP, ABLIM1,
CDKN1A, KLF6, RSAD2, RBMS1, SERPINB2, SP110, TACSTD2, DNAJA3, ACKR3, OAS2, IFIH1, RIGI, PTHLH, NCF2, H2BC5, TUFT1, OPTN, CALB1, BBOX1, PTGER4, RAB11FIP1, RBM34, FLRT3, DEFB1, AKAP12,
LAMP3, GPM6B, ITGAM, MME, WARS1, ZMAT3, RNF125, SIRPA, TUBB2B, ADAMTS5, IRF7, RCBTB2, SAMD9, RSL1D1, GPR137B, ANXA1, FXYD3, IFI16, AOC1, CLIC5, HBEGF, NOX4, SLC6A14, RGCC, PHLDA1,
PDZK1IP1, HSPA1A, MYO1B, AMOTL2, H2AC6, KRT23, ANK2, RFTN1, PMAIP1, GCH1, MYO1C, STC2, SH3YL1, CD55, BAMBI, SLC4A4, BCAT1, PAPSS2, RIPK2, CAPN3, RRAGD, CITED2, OASL, MX2, NRBF2,
SP140L, DDX21, GUSBP3, STAT1, OAS1, TREM1, ALOX5AP, RET, ISG20, LMCD1, PPP1R15A, JPT2, CEACAM1, IRF1, RTP4, SERPINA5, KLF4, IFIT2, MT1E, ADM, GNS, CTSS, GATA6, HSPD1, UPP1,
FMO1, CA2, CEACAM6, GPRC5A, MAP1LC3B, IFITM1, PNMA2, CHAC1, ERAP2, DNAJB9, IFIT5, GALNT6, RND3, GUCY2C, AQP3, HSPA5, RTCA, SPATS2L, CYP4B1, THBS1, EDNRB, PSAP, SLC2A10, HSPA6, NEBL,
BAG3, IER5, DAZAP2, CUBN, CXCL2, DKK3, INHBA, AOX1, EGR1, DENND1B, HSPB8, EGFL6, UCHL1, TAGLN2, EPB41L3, HSP90AA1, PPA1, PELI1, MT1H, ATF4, TRIM36, OAS3, SP100, MT2A, ABCA12,
GNA13, IRF9, PXDN, CXCL8, CYP27B1, KLF7, STX3, MPHOSPH8, TPBG, CMAHP, FGF1, FBP1, KLK10, HERC6, DDX60, TARP, GABARAPL1, RAPGEF5, SARS1, NIBAN1, USP18, LCP1, HOMER3, S100P, TJP2,
DDIT3, CDK18, COL11A1, NMRK1, RRS1, FABP7, SUPV3L1, SERPINB8, RASSF2, SSPN, VLDLR, ARHGEF3, DIO1, STK10, HSPA12A, CRABP1, ANXA3, SLC31A2, DPYS, ALDH5A1, BMP7, MT1HL1, CCN2, TMEM140, EIF2S3,
P2RX4, COLEC11, PIK3CD, ZFP36, MT1G, ANXA2P2, CYP1A1, BCL2A1, EDN1, PSMB9, ZDHHC11, CANX, ZNF652, ASNS, TDRD7, HSPA9, ME2, GAB2, CADM1, RAB8B, ASPA, FAIM, FNBP1, MCM2, ADAM10

Decreased expression (249):
CCL19 TMT1A TPSAB1 IGFBP1 GNA11 RAPSN NPY SERPINF1 AKR1C3 CCNF AKR7A2 ID1 GET1 FASN TBC1D16 PCP4 RAMP1 CCL21 SRC FUCA1 NMU TMEM158 KANK2 TCF4 FADS1
SIRT3 RPS4Y1 NIPSNAP2 ELK3 LBR MRPL12 NTS BIRC5 TACC3 MAOA CHKB ZBTB18 NRGN HSPB1 CXCL9 INPP5A CCDC92 SELENOP THYN1 AKAP7 SLC37A4 COL6A2 ANPEP NUSAP1 CD320
EMP3 AKR1C1 FGFR3 AMH TECR NEK2 ITGB3BP POLR2L PMP22 SLIT2 SSX2IP HMGB1 OLFM4 HMG20B TGFB1I1 THAP12 UBE2S DCXR PLCB3 SKIC2 ABCB6 ALDH1A1 DLGAP5 RRAGA USP7
UAP1 SUB1 ECI2 MACROD1 EFHD2 PRRC2A NR2F1 MAD2L1 POU2AF1 RPA1 EFNB2 SUV39H1 P4HTM NINJ2 COQ2 DPM3 TSPAN4 ESPL1 CDK2AP1 MLF1 LRBA CEBPA PTTG1 ASPH SLC27A5
KIF20A AURKA POLE2 HS2ST1 OGFOD3 ADAMDEC1 SMARCA4 EML3 ABHD14A SLC29A1 CTSZ POLE SPC25 LTBP2 TRIM28 MAGED1 KIF18B TBCD PDE2A H2AX TOP2B RTN3 WWOX IGFBP5 ELN
PBX1 PTOV1 SPRY1 CIT GTSE1 PTP4A2 GGA1 PPA2 DEAF1 TARDBP CLCA1 LSS PRKACB CRLF1 A2M DES S100A4 HLA-DPA1 APOC1 GNG11 LMNB2 MRTFB ABCC4 VRK1 RERE
TOP2A NBL1 CDC25B DVL1 INSIG1 LYZ VPREB3 CBX6 PNKP UBL3 IDH2 GRB14 NCAPD3 UBE2M GRIA2 BMI1 HMGB2 EXOSC7 NUDT1 NSMF CDCA4 MAP7 ATP5F1D MAP2K2 TLE2
SMTN TFPI CHPT1 FOXF1 ANP32E HMGB3 MS4A6A NSL1 SEC23A FAM162A PLAAT1 RAB13 GCLC SLC24A3 SRGN CD209 HADHA LRFN4 AKR1C2 TMEM106C PSRC1 ZMIZ1 STEAP1 GNG10 HPF1
SCD MPRIP ACKR1 TTC3 PLIN1 CST3 PLA2G2A EHBP1L1 IPO9 BAD CCNB2 LEF1 DHCR7 PLTP CENPM DEFA6 KDELR2 SREBF1 TSPAN7 C1QB VEGFB PMF1 REG1A DEFA5 CHMP6
CDC7 ATF1 ZSCAN18 SAC3D1 CPS1 MMD TNK2 PFKM PPP2R5C HNRNPR ACSL5 TBC1D31 OIP5 NARF TSEN34 FCGRT UGT2B17 FBXO5 PTGES2 ITPK1 MGST2 CDC25C UBE2C ST6GAL1

Gene set: FAM89B
Link: https://ncbi.nlm.nih.gov/gene/23625
